# Toremifene

Organism: Homo sapiens
Source: Enrichr library LINCS L1000 Chem Pert Consensus Sigs
Set type: genes differentially expressed after treatment with a drug or compound
Resource: https://maayanlab.cloud/sigcom-lincs/#/Download

Up-regulated or higher (249):
HSD17B4, SQLE, SVIL, ASXL2, SULT1C2, APOC3, KMT5B, GPC3, RXRA, COBL, SORD, GPX2, GMDS, IQGAP2, SMCO4, CTSH, AMDHD2, PAK1, PCCA, OLFM4, CTSE, MGP, CIB1, TM4SF1, MMP1,
TRAPPC3, SLC2A1, SELL, ALDH2, AKR1B10, TIMP4, CYP4F3, CHPT1, E2F2, CEACAM6, HMGCS1, CEACAM5, CLCA2, CXCL8, ERCC5, ARHGAP15, LGALS4, LTBP1, SCGB1A1, TCFL5, MICALL1, IL1RN, ALDH1A1, ODAM, SMAD2,
TNFAIP2, PIR, PAN2, NKX3-1, SLC15A2, DUOX2, ACSL3, DMBT1, SERINC5, SLC16A5, ST6GALNAC2, TNS3, NUDT4, SLC67A1, LYZ, MUC5AC, ADI1, SERPINB3, CSGALNACT1, CST3, LCN2, GSDMB, MAGED2, SLC44A4, SERPINA3,
SPP1, RDH11, SEPHS1, CCNG1, ISCU, FADS2, BCL6, SERPINB1, APOA1, UST, ALDH5A1, FADS1, NPL, CYP4B1, RAB13, HS3ST1, LASP1, MEF2C, SLC25A14, LXN, ERG28, FABP1, SORL1, INSIG1, NEBL,
UCP2, CYP51A1, MINDY1, AGT, ACAT2, IRS2, GRN, CNOT4, CHN2, CLU, ORAI3, SC5D, ATP6V0E2, ALDH3A1, PROS1, CREB3L2, LBP, LDLR, GPRC5A, CFI, GLUL, ACSF2, DBI, ACLY, SCD,
TF, CDKN1B, PLP1, TFPI, TSPAN8, CPA3, FXYD3, TPSAB1, JADE2, DPEP2, PRKX, MGST2, TJP2, PELI2, CHRDL1, RUBCNL, BMP7, HSDL2, DDIT4, NIPSNAP2, FCGBP, RBM47, CETN2, ATP1A1, RRAGD,
ST3GAL6, PPP1CC, ZFPM2, TRIM24, IDI1, HP, MSRB2, ABHD2, SLC2A10, FUCA1, PBX3, WASHC3, SOBP, CPPED1, TNIK, USP6NL, VAMP8, NSDHL, IDH1, MSL1, NPC2, HILPDA, GSTA1, RASSF4, AKR1C3,
TCN1, LTF, BASP1, SPINK1, ID3, TMT1A, SLC2A5, DHCR7, CYP1B1, PEBP1, ATP10B, PLEKHB1, TNFSF10, FAM162A, SPAG4, RNASET2, PSCA, QPRT, CSTA, CXCL2, ADD3, STK10, TBC1D31, PLA2G2A, MAGED1,
GAS7, TTR, S100A2, INPP5F, EBP, HOXA5, TRIM8, LSS, ARHGEF6, NMB, DHCR24, AACS, NACC2, TRIM29, PRKCA, CDH1, F5, GRAMD1B, AGR2, FDFT1, PPP3CA, RIN3, FOXN3, ID1, RNF128,
REG1A, FDPS, NR3C1, HSPA8, S100P, NUSAP1, PIP5K1B, MEIS1, RGS1, GM2A, TCEAL2, ALOX5, ATP5MC2, SERPINB4, FGG, PLAC8, RARRES1, SELENOP, MSMO1, KRT20, TMEM135, PNPLA3, OSBPL11, SPINK4

Down-regulated or lower (247):
ABCE1, ACAT1, ACSM3, ACTR3B, ADRB2, AK5, AMOTL2, ANKRD11, AP2A2, APLP1, AQP3, AREG, ARHGAP29, ARMCX2, ARNT2, AXL, BOP1, BTG3, BYSL, CA12, CA2, CACNA2D2, CADM1, CAV1, CAVIN1,
CCL4, CCL5, CCN1, CCT2, CD2, CD320, CD38, CD40, CD8A, CD8B, CDC20, CDC25B, CDR2L, CHGB, CHORDC1, CHST1, CLEC3B, CNPY3, COL6A3, CPM, CRABP2, CRIM1, CRIP1, CRIP2, CST7,
CTSZ, CWH43, CXCL11, CXCL12, CXCL14, CXCL9, CYP27B1, DCLK1, DDAH1, DDX10, DDX21, DDX56, DEGS1, DEPTOR, DLC1, DNAJC12, DOCK4, DUSP11, EHD2, EMP1, EMX2, ENPP2, EREG, ESR1, EXT1,
FAM3C, FBN2, FHL1, FJX1, FSD1, FSTL1, FUT1, GABRP, GADD45A, GAS1, GAS6, GBA3, GBE1, GLS, GNG11, GNL3, GNLY, GOLT1B, GPR37, GPX7, GRIA2, GZMA, GZMB, GZMH, GZMK,
HBB, HDAC2, HDAC9, HOMER2, HOXC10, HOXC6, HOXD1, HRAS, HSPG2, ICAM2, IDO1, IFNG, IFRD2, IKZF1, IL2RB, IL32, IL7R, IMP4, INA, INSM1, JMJD6, KCNK3, KIAA0753, KLHL21, KLRD1,
KLRK1, KRT2, LAMP5, LARP6, LDOC1, LGALS1, LPAR1, LRIG1, LRRC15, MAFF, MAP7, MFAP5, MGLL, MICU2, MRPS16, MRPS2, MTHFD1, MYO6, MYRF, NELL2, NETO2, NFASC, NFKBIE, NKG7, NNMT,
NOP56, NPY1R, NT5E, NVL, NXN, P2RX5, PAM, PCSK1N, PDE2A, PDGFD, PDLIM3, PFDN2, PFKL, PLAGL1, PLAU, PLEKHA1, PLS3, PODXL, POLR2I, POLR2L, POSTN, PPARD, PRAME, PRF1, PRKCH,
PRSS23, PSMD13, PTGER3, PTK7, PTPRM, PTS, PWP2, PYCR1, QPCT, QSOX1, RASGRP1, RCAN1, REXO2, RFTN1, RGS2, RNH1, RNPS1, RPS4Y1, RRP9, RRS1, RTN2, RUVBL2, SCG2, SCGB1D2, SCGB2A1,
SCGB2A2, SCGN, SERPINB2, SERPINB7, SERPINE1, SEZ6L2, SFRP1, SGCB, SGPP1, SHOX2, SLAMF7, SLC25A24, SLC29A1, SLC39A8, SLC7A5, SLCO4A1, SNRPD2, SOX17, SRC, ST6GALNAC5, STAT4, STMN2, STUB1, SUPV3L1, TEK,
TES, TFPI2, TGFA, TGFBR2, THBS1, THSD7A, TMEM126B, TMEM158, TNIP1, TPBG, TRH, TSPAN4, TSR1, TUBB6, TWIST1, TXNDC9, UBB, VLDLR, XCL1, YRDC, ZNF239, ZSCAN18
